# Gaboxadol

Organism: Homo sapiens
Source: Enrichr library LINCS L1000 Chem Pert Consensus Sigs
Set type: genes differentially expressed after treatment with a drug or compound
Resource: https://maayanlab.cloud/sigcom-lincs/#/Download

Up-regulated or higher (246):
ABCC3, ABCC4, ACTN1, ADI1, AGPAT5, AGRN, AHSP, ALAS2, ALDH1A3, ALOX5, AMIGO2, ANXA1, ANXA3, ARNT2, ATXN1, AZIN1, BLVRB, BPI, CAMP, CAST, CCNA2, CCNB1, CCNB2, CCND1, CD302,
CD74, CDA, CDC20, CDC42EP3, CDCA4, CDCP1, CDKN3, CEACAM8, CEMIP, CENPF, CENPU, CHST11, CKAP4, CKS1B, CKS2, CLC, COL4A5, COQ2, COX7B, CRISP3, CRISPLD2, CSGALNACT1, CSPG5, CSRP1, DACT1,
DBF4, DEFA4, DHRS3, DLGAP5, DNAJC9, DNMT3A, ELOVL5, ELOVL6, EMP2, ENC1, ENOPH1, EPHB2, ETV5, F3, FABP7, FADS1, FCN1, FKBP4, FOXF2, FOXG1, FPR1, FZD1, FZD2, G0S2, G3BP1,
GALC, GALNT10, GFAP, GINS2, GPR137B, GPR65, GPRC5A, GREM1, HBD, HES1, HLTF, HMBS, HMG20B, HMMR, HNMT, HPRT1, HTATIP2, IARS2, IDE, IDH2, IFRD2, IL1B, IL1R1, IRAK1, IRS2,
KANK1, KANK2, KIF14, KLF1, KRT19, KYNU, LARP1, LBR, LCN2, LEF1, LGALS1, LIF, LMNB1, LMO2, LPCAT1, LRIG1, LRP5, LRP8, LTBP1, LTBP3, LTF, LXN, MAD2L1, MAGEA3, MAGEA6,
MAMLD1, MBOAT2, MBTPS1, MCM6, MDK, MEIS2, MGAM, MID1IP1, MIOS, MLC1, MLPH, MMP8, MN1, MOK, MPO, MPRIP, MRPS16, MRPS2, MS4A3, MSLN, MUC16, NACC2, NAMPT, NEK2, NES,
NMI, NQO1, NR2F1, NUSAP1, OLFM4, P4HA1, PBX2, PDE4A, PDZD8, PFKM, PIEZO1, PIR, PLA2G4A, PLAT, PLBD1, PLPP3, PLXNA1, PPOX, PPP1R3C, PPP2R3C, PPP3CA, PRG2, PRKD3, PRKX, PROM1,
PSMB8, PSMD10, PTGS2, PTTG1, PURA, QPCT, RHOBTB3, RUNX3, S100A12, S100A9, S100P, SATB2, SC5D, SCD, SCRG1, SCUBE2, SEMA3C, SGMS1, SHC1, SKAP2, SLC14A1, SLC19A2, SLC1A1, SLC23A2, SLC24A3,
SLC25A15, SLC25A32, SLC25A37, SLC26A2, SLC30A1, SLC39A4, SLC39A8, SLC4A1, SLC7A11, SLC7A5, SLCO1B3, SORD, SORL1, SPRY1, SPRY2, SPRY4, SRPX, STAT3, STC1, STK26, STXBP2, SUV39H1, SYNM, TFR2, TGFBI,
TGM2, TIMM9, TM9SF3, TMEM106B, TMEM158, TMEM164, TNS3, TOP2A, TRIB2, TSC22D1, TSPAN7, TXNDC9, UBAC1, VCL, VEGFA, WWC3, XYLT1, ZCCHC24, ZEB1, ZNF395, ZWINT

Down-regulated or lower (247):
AAMDC, ABCA8, ABCB1, ACKR1, ADAM10, ADAMTS1, ADGRG2, ADH1B, ADIRF, ADRA2A, AGTR1, AKAP12, ALB, ALDH1A1, ALDH1A2, AMACR, APBB1IP, APOBEC3G, AQP3, ARHGAP29, ARHGAP44, ATF3, BEX1, BEX3, BTG1,
C1RL, C2CD5, CA6, CALML3, CARD10, CARMIL1, CASP2, CCDC91, CCN1, CD200, CD36, CD40, CDKN1A, CEACAM5, CEACAM7, CERS6, CGA, CHGB, CHIC2, CHRNA3, CLDN1, CLU, COL15A1, COL3A1, COX7A1,
COXFA4L2, CRIP1, CRYAB, CX3CR1, CXCL10, CXCL11, CXCL14, CXCL2, CXCL5, CXCL6, DACH1, DAPK1, DAXX, DEFB1, DHDDS, DMD, DNAJA3, DNM1L, DSG3, DSP, E2F2, EFNA1, EGFL6, EIF5A, ELOC,
ENPP2, ERAP2, ETHE1, ETNK1, F2RL1, FABP4, FAR2, FBXW7, FKBP5, FLT3, FNBP1L, FRMD4B, GAS1, GASK1B, GCH1, GIMAP5, GIMAP6, GNAI1, GPC3, GPNMB, HERC6, HOXC6, HPGD, IFI27, IFI44L,
IFI6, IFIT3, IFITM1, IGFBP6, IKZF1, IL2RG, IL32, INA, ISCU, ITGA7, JAM2, KCNJ16, KLF4, KLF6, KRT1, KRT14, KRT16, KRT17, KRT5, KRT6A, KRT6B, LAIR1, LGALS3BP, LGALS4, LSM5,
LTB, LY6D, LY6E, MAB21L2, MAP7D1, MARCKS, MCL1, MMP1, MMP12, MMP7, MPZL2, MSX1, MTCL1, MTUS1, MYL6B, MYO1B, NAPA, NDRG1, NEFM, NETO2, NFKBIA, NFKBIE, NLRP2, NOVA1, NRN1,
NSG1, NUPR1, OLFML2A, OPHN1, OPTN, OXA1L, P2RY14, PAK1, PALMD, PAN2, PARM1, PCSK2, PDE1A, PEG10, PEG3, PI3, PKP1, PKP2, PLAAT3, POLG2, PPL, PPP1R13B, PPP1R15A, PRKCQ, PRSS3,
PTGER4, PTHLH, PTPRN2, PVALB, RAB11FIP1, RABAC1, RAP1B, RAPGEF5, RBP1, RBP4, RBPMS, RCAN2, RECQL, RELN, RETREG1, RIPOR2, RNF128, RPS26, RPS4Y1, RRAGC, RRAS2, RRS1, RSAD2, S100A10, S100A2,
SAMHD1, SCD5, SCGB2A2, SCGN, SELE, SELENOP, SEMA6A, SERPINB2, SERPINB5, SH3GL2, SLC35G2, SMCO4, SNAP25, SNAP91, SPARC, SPINK2, SPINT2, SPP1, SPRR1A, SPRR1B, ST6GALNAC2, STAP2, STMN2, SULT1C2, SYT1,
TBX3, TESC, TF, TFF1, TFF3, TGFBR2, TJP2, TLE4, TLR4, TMT1A, TNFSF10, TOX3, TRAPPC3, TRIM22, TRIM36, TSC22D3, TSPAN1, TSPAN8, UGT2B28, UVRAG, VNN1, VSNL1
